Screen: Regulators of autophagy in H4
Species: Homo sapiens
Database: BioGRID ORCS
Description: targeted mini-pool screen for genes whose depletion results in increased p62 levels as determined by GFP-tag and FACS sorting
Cells: H4 (Glioma Cell Line)
Setup: Timecourse, 7 Days
Phenotype: protein/peptide accumulation
Library: CRISPRn Minipool (Murphy, 2017) (CRISPRn, knockout, Cas9)
Format: Pool, phenotype screen
Genes scored: 1120
Analysis: DESeq2
Hit criterion: Score.1 (Log2) > 1.0
Study: Goodwin JM (2017), PMID 28877469

Hits (94):
- ATG7 (autophagy related 7): Log2 4.22
- VPS39 (VPS39 subunit of HOPS complex): Log2 4.09
- RB1CC1 (RB1 inducible coiled-coil 1): Log2 3.72
- ATG5 (autophagy related 5): Log2 2.53
- LAMTOR1 (late endosomal/lysosomal adaptor, MAPK and MTOR activator 1): Log2 3.78
- ATG3 (autophagy related 3): Log2 3.01
- VPS16 (VPS16 core subunit of CORVET and HOPS complexes): Log2 2.88
- TSC2 (TSC complex subunit 2): Log2 3.4
- ATG9A (autophagy related 9A): Log2 3.38
- VPS18 (VPS18 core subunit of CORVET and HOPS complexes): Log2 3.34
- KEAP1 (kelch like ECH associated protein 1): Log2 3.29
- VPS33A (VPS33A core subunit of CORVET and HOPS complexes): Log2 2.9
- NPC1 (NPC intracellular cholesterol transporter 1): Log2 3.28
- ATG16L1 (autophagy related 16 like 1): Log2 3.13
- LAMTOR2 (late endosomal/lysosomal adaptor, MAPK and MTOR activator 2): Log2 3.11
- VPS11 (VPS11 core subunit of CORVET and HOPS complexes): Log2 2.99
- VPS41 (VPS41 subunit of HOPS complex): Log2 2.93
- LAMTOR3 (late endosomal/lysosomal adaptor, MAPK and MTOR activator 3): Log2 2.85
- PIK3C3 (phosphatidylinositol 3-kinase catalytic subunit type 3): Log2 2.84
- TSC1 (TSC complex subunit 1): Log2 2.81
- NAA30 (N-alpha-acetyltransferase 30, NatC catalytic subunit): Log2 2.69
- ENO1 (enolase 1): Log2 1.64
- TAF3 (TATA-box binding protein associated factor 3): Log2 2.44
- VPS29 (VPS29 retromer complex component): Log2 2.39
- WIPI2 (WD repeat domain, phosphoinositide interacting 2): Log2 2.34
- VPS35 (VPS35 retromer complex component): Log2 2.26
- TAF6 (TATA-box binding protein associated factor 6): Log2 2.25
- HNRNPM (heterogeneous nuclear ribonucleoprotein M): Log2 2.2
- VPS37A (VPS37A subunit of ESCRT-I): Log2 2.17
- ATG14 (autophagy related 14): Log2 2.16
- MAP1LC3B2 (microtubule associated protein 1 light chain 3 beta 2): Log2 2.07
- MAP1LC3B (microtubule associated protein 1 light chain 3 beta): Log2 2.07
- SRRD (SRR1 domain containing): Log2 2.07
- PGK1 (phosphoglycerate kinase 1): Log2 1.87
- HDAC3 (histone deacetylase 3): Log2 1.94
- EPG5 (ectopic P-granules 5 autophagy tethering factor): Log2 1.27
- NRBF2 (nuclear receptor binding factor 2): Log2 1.9
- PIK3R4 (phosphoinositide-3-kinase regulatory subunit 4): Log2 1.65
- CNOT1 (CCR4-NOT transcription complex subunit 1): Log2 1.83
- ULK1 (unc-51 like autophagy activating kinase 1): Log2 1.77
- CNOT10 (CCR4-NOT transcription complex subunit 10): Log2 1.77
- MRGBP (MRG domain binding protein): Log2 1.75
- CUL3 (cullin 3): Log2 1.74
- NAA35 (N-alpha-acetyltransferase 35, NatC auxiliary subunit): Log2 1.72
- PKM (pyruvate kinase M1/2): Log2 1.7
- BECN1 (beclin 1): Log2 1.7
- ATG10 (autophagy related 10): Log2 1.7
- ATG4B (autophagy related 4B cysteine peptidase): Log2 1.7
- RRAGA (Ras related GTP binding A): Log2 1.67
- RAB7A (RAB7A, member RAS oncogene family): Log2 1.65
- SLC39A14 (solute carrier family 39 member 14): Log2 1.65
- UHRF1 (ubiquitin like with PHD and ring finger domains 1): Log2 1.61
- CNOT4 (CCR4-NOT transcription complex subunit 4): Log2 1.57
- SMARCD1 (SWI/SNF related BAF chromatin remodeling complex subunit D1): Log2 1.54
- FIG4 (FIG4 phosphoinositide 5-phosphatase): Log2 1.54
- HSPA14 (heat shock protein family A (Hsp70) member 14): Log2 1.53
- DYNLL1 (dynein light chain LC8-type 1): Log2 1.2
- TAF4 (TATA-box binding protein associated factor 4): Log2 1.45
- ANKRD11 (ankyrin repeat domain 11): Log2 1.45
- SBDS (SBDS ribosome maturation factor): Log2 1.44
- RBM10 (RNA binding motif protein 10): Log2 1.4
- PTPA (protein phosphatase 2 phosphatase activator): Log2 1.15
- SPNS1 (SPNS lysolipid transporter 1, lysophospholipid): Log2 1.39
- INPPL1 (inositol polyphosphate phosphatase like 1): Log2 1.38
- BRD4 (bromodomain containing 4): Log2 1.37
- PSAP (prosaposin): Log2 1.34
- UFL1 (UFM1 specific ligase 1): Log2 1.34
- CNOT7 (CCR4-NOT transcription complex subunit 7): Log2 1.27
- GTF3A (general transcription factor IIIA): Log2 1.27
- ING3 (inhibitor of growth family member 3): Log2 1.26
- RAB1A (RAB1A, member RAS oncogene family): Log2 1.25
- YJU2B (YJU2 splicing factor homolog B): Log2 1.25
- AP4E1 (adaptor related protein complex 4 subunit epsilon 1): Log2 1.22
- PRMT7 (protein arginine methyltransferase 7): Log2 1.22
- ALDOA (aldolase, fructose-bisphosphate A): Log2 1.19
- UFM1 (ubiquitin fold modifier 1): Log2 1.18
- MCOLN1 (mucolipin TRP cation channel 1): Log2 1.17
- WDR48 (WD repeat domain 48): Log2 1.15
- TIPRL (TOR signaling pathway regulator): Log2 1.15
- TPI1 (triosephosphate isomerase 1): Log2 1.14
- AP4M1 (adaptor related protein complex 4 subunit mu 1): Log2 1.11
- TGFBR2 (transforming growth factor beta receptor 2): Log2 1.1
- CFDP1 (chromatin remodeling protein CFDP1): Log2 1.09
- ZNF217 (zinc finger protein 217): Log2 1.09
- USP34 (ubiquitin specific peptidase 34): Log2 1.09
- GNPTAB (N-acetylglucosamine-1-phosphate transferase subunits alpha and beta): Log2 1.09
- WDR45 (WD repeat domain 45): Log2 1.07
- RPRD2 (regulation of nuclear pre-mRNA domain containing 2): Log2 1.06
- TRAPPC2L (trafficking protein particle complex subunit 2L): Log2 1.05
- SIAH1 (siah E3 ubiquitin protein ligase 1): Log2 1.04
- VPS52 (VPS52 subunit of GARP complex): Log2 1.02
- SOX11 (SRY-box transcription factor 11): Log2 1.01
- ZNHIT1 (zinc finger HIT-type containing 1): Log2 1.01
- RCOR1 (REST corepressor 1): Log2 1.01
